Set: LILRP2
Species: Homo sapiens
Database: Harmonizome dataset LINCS L1000 CMAP CRISPR Knockout Consensus Signatures
Description: leukocyte immunoglobulin-like receptor pseudogene 2 (NCBI Entrez Gene Database, 79166)
Link: https://ncbi.nlm.nih.gov/gene/79166
Set type: gene perturbation
Association: gene-gene associations by differential expression of gene A following perturbation of gene B
Measurement: gene expression by L1000 assay

Increased expression (250):
SSBP2, OLFM1, PRDX2, IKBKE, NUSAP1, NRN1, LYZ, ITM2A, TMT1A, TFPI, BEX1, CLU, POLE2, CDH3, COMMD10, GINS2, MGP, DLGAP5, DMD, HOPX, PTPRN2, FGFR3, IMPA2, RBM3, RPA3,
CPE, HMGB2, TRMT5, OIP5, FGF13, CHEK2, GATM, CCNA2, NES, DCXR, ASH2L, TMEM38B, MAOB, SKIC8, SUB1, PCLAF, DLK1, ANP32E, ASCL1, SUCLG2, TMX1, FHL1, CDC42, SLC37A4, LMNB1,
C7, PLN, CDKN2C, CTNNAL1, NUCKS1, TNC, PRIM1, PCSK1, DCLK1, CA9, UQCRC2, DHFR, CPVL, IGFBP5, RPS5, PKIA, OPHN1, ELOVL6, NTS, SPC25, HADHA, DCK, LEPR, ATP1A2, SRSF1,
RANBP1, AKR1B10, B3GNT1, GSTT1, ID4, SLC4A4, SDC2, AKAP7, NHERF1, PTTG1, ALDH1A2, NELL2, SALL2, RBBP4, MAOA, ALDOC, MTHFD1, INSIG1, MOCS2, GAP43, PEX2, PCP4, SEC23A, SNAP25, MRPS28,
ASF1B, PRUNE2, PBX1, THYN1, CENPX, BIRC5, PPP3CB, NUP37, CDCA3, PLPBP, SRP72, CST3, TSPAN6, NCAPD3, NOVA1, CRLF1, RHOA, KIF5C, AGT, TFDP1, IFT52, DUT, SET, AMD1, RCN2,
IL17RB, LIG1, EGLN3, HMGB3, ERLIN2, NANOG, EPAS1, RAD23B, SELENOP, DMAC2L, PTGES3, AK4, ARPC5, TXNDC9, ITGB3BP, COPS4, FOXF1, ENO2, CLCA1, LTBP1, TMEM47, RMI1, STMN1, DPYD, ACADM,
HMGB1, KIF20A, SLC2A4RG, EFEMP1, NEIL3, CETN2, NUDT11, GPC3, TMBIM4, NREP, NMB, SV2A, PLP1, SPRR3, KIF15, ARB2A, VBP1, ZNF226, ABCG2, SNCAIP, RFC5, SCAMP1, TCEAL1, CAPZA2, CD2,
DTWD1, RAB20, PPA2, CD3E, LTA4H, HMGN2, HMMR, ARL6IP1, ANP32A, LCMT2, FBXO3, CDK1, ACTC1, UBE2N, TMEM100, DES, TENM1, UNG, CFI, MAD2L1, SORD, NDUFS4, CDKN3, NUDT21, DCPH1,
GALNT12, CAND1, DNMT3B, PLA2G2A, SNX10, FANCI, MDFIC, NPM3, PRKDC, LTB, GNAQ, TMEM168, TOP2A, FABP7, PARM1, RAD51, NCAPG2, SCD5, PSIP1, MOXD1, SNRNP25, CDH2, ADCY3, ACAT2, GTPBP8,
FBXO5, PPP2R3C, DAZAP2, SFXN1, PAICS, SMC2, C1QBP, DLD, COMMD8, CRYZ, CPQ, PSMA3, GAL, PSMC3, NTRK2, LMO3, MYH11, TFF3, DIRAS3, ICMT, TSPAN7, GEMIN2, TYMS, PDE4D, UGP2

Decreased expression (250):
HSPA1A, KRT14, IFI27, HMOX1, SCGB1D2, INHBA, MX1, KRT7, SCGB2A1, PERP, DSP, SCGB2A2, APOD, IFI6, PLAAT3, MVP, GADD45A, DNAJB2, CST1, CDKN1A, CTSD, HTRA1, KLK11, COL11A1, H2BC5,
FTH1, SNAI2, GPNMB, CEBPB, ISG15, SLPI, AREG, MMP1, HSPA2, SERPINB2, IER5, LRRC15, CHAC1, GABRP, EGFL6, PRAME, GPRC5A, AMDHD2, AHNAK2, COL10A1, KRT5, KRT23, TUFT1, H2AC6, MICAL2,
HSPA6, KLK10, AZGP1, KLK5, S100A8, AMIGO2, SIK1, PLXNB2, TRIM29, BTG1, ARHGEF18, KLF5, IRF7, TNFRSF10B, GJA1, ZNF91, ITGB4, TMPRSS4, TIPARP, IFIT1, ASPN, MMP11, UBE2L6, H1-2, NXN,
JUP, TP53I3, LAMC2, RRAGC, MLPH, ANXA3, CFB, VTCN1, ASS1, COL7A1, LIMK2, CLTB, PTK2B, MFAP5, MAP1LC3B, AKAP9, IFIT3, GAPDH, MCOLN1, THBS2, NEU1, KRT17, SLC38A1, VGLL4, MUC16,
GAS6, SGK1, GRN, HSPB1, PIEZO1, CYP27B1, SCUBE2, NUPR1, IRS2, INHBB, TM4SF1, PLXNA1, SERPINB5, ECM1, RND3, TNS3, PIK3CA, COL5A2, SPON2, CDR2L, PLK2, PPP1R15A, SIRPA, RRAGA, MYRF,
SCPEP1, NEAT1, RUNX3, HSPH1, LAMB3, GSTP1, BIK, GREM1, SLC3A2, CRISPLD2, FHL2, NOTCH1, TBC1D8, NPEPL1, IL1B, GARS1, PILRB, PARP12, REXO2, ZNF395, SLC20A1, ZSWIM8, LMNA, PXDC1, CCND3,
OAS3, CSTB, STXBP2, GAB2, GNAS, THBS3, COMP, ZDHHC11, FOSL2, SDC1, CD55, KLHL24, IL1RN, H2BC12, ELF4, CEL, IFIH1, CCNA1, AKR1B1, SLC31A2, MSLN, TAX1BP3, PRSS23, ANXA1, SQSTM1,
AMOTL2, PLEKHM1, TPP1, MYOF, TNIP1, BRD4, IFI44L, CLIC5, EXT1, PLPP2, GDF15, SLC39A8, YPEL5, NT5E, MXRA5, STK38, C5AR1, MAP7D1, NPC1, CTSV, LAMB1, RSAD2, S100A9, SAT1, LAMP1,
OSBPL2, KANK1, CTSA, GBA1LP, SERPINH1, AUP1, FSCN1, USP18, KRT16, DUSP7, DOHH, RGS16, MYC, TNFRSF12A, FABP4, EHF, IFI44, PRSS8, ATF3, PHLDA2, CHST15, TIMP2, RRAGD, SLC7A11, ARHGEF2,
DEPTOR, IGF2R, CTSK, ACSL1, RALA, ELF5, SMAD7, PLXND1, PIP, CLDN3, CLCN7, COL5A1, FNDC3B, JMJD1C, RHOD, MMP7, IRF9, PROM1, DNAJB1, NVL, POLDIP2, SFRP4, TAP1, RIPK4, SLC7A5
